CPC004 HCC515 6H-arcyriaflavin a-10.0
Homo sapiens, Enrichr library LINCS L1000 Chem Pert

Set type: genes differentially expressed after treatment with a drug or compound
Resource: https://clue.io/

Up-regulated or higher (53):
APOBEC3B, CLEC4A, AMDHD2, NTRK2, ASRGL1, ARHGAP19, ZWINT, CYP1A2, RAD9A, ZSCAN18, ATF4, CTNND1, ZSWIM1, DNAJC4, CUL4B, CEBPD, CENPS, CA14, BIRC5, TRIM13, PUM2, ZSCAN2, GLP1R, HDGFL3, KAT8,
LONP2, ZSCAN5A, FRZB, PROS1, GRID2, IFT74, TLE6, ARHGAP28, APOC4, CASP10, BAZ2A, COPS8, APOBEC3A, DPT, ZWILCH, PPP2R3C, CFLAR, CYP51A1, LGI1, RAP1GAP, TNFAIP8, FBXL6, TBXA2R, BRCA2, FMO2,
ACKR4, SNHG20, DTX3

Down-regulated or lower (45):
DCAF6 EHMT1 C6orf62 CTRB2 DNAH6 HSPH1 FOLH1 LDAH YRDC CD81 NR2E3 MELK AMPD1 CRK BZW1 ABCA5 CRISP3 PVR BRD3OS BCAR3 CASKIN2 ESR1 CDC14B ETF1 RECK
ADAM17 IRF5 DNAI2 LHX1 GDPD5 CLN3 ARID4A ANKRD12 ADRA1A WASHC3 ARHGEF16 EED ATXN7L1 ATF5 AGO1 BBS4 RPL39L TOMM70 AURKA IGHM
